Organism: Homo sapiens
Source: Enrichr library Sciplex Drug Perturbation Signatures 2025
Set type: genes differentially expressed after treatment with a drug or compound
Resource: https://jaspar.elixir.no/

Up-regulated or higher (499):
ABAT, ABCC5, ABI1, ABLIM1, ACKR3, ACSL3, ADAMTS19, ADCY9, ADGRG6, ADIPOR2, AFG3L2, AGPAT3, AHCYL1, AIF1L, ALCAM, ALDH7A1, ANK3, ANKRD13C, ANKRD26, ANKS3, ANXA4, ANXA9, APBB2, APP, ARF1,
ARFGEF3, ARHGAP32, ARHGEF10L, ARSD, ARSG, ASAP1, ASCC3, ASTN2, ASXL1, ATOSA, ATP6V1D, ATP6V1G1, ATP9A, ATXN1, ATXN2, AUTS2, B4GALT1, BACE1, BAMBI, BAZ1B, BCAM, BCAP31, BCAS3, BCAS4, BCL2L11,
BCL7C, BCR, BICDL2, BLTP2, BMP7, BMPER, BRD4, BRWD1, BTN3A3, CA12, CA4, CABLES1, CACNA1C, CACUL1, CAMK1D, CAPN1, CAPNS1, CAPZA1, CBFA2T2, CCAR1, CCDC125, CCDC170, CCSER1, CD24, CDC123,
CDC42BPA, CDK19, CDK6, CEP95, CERS2, CERS4, CERS6, CHD1, CHEK2, CLDN4, CLHC1, CLIP1, CLSTN1, CLTC, CMTM4, CNKSR3, CNNM2, COPB2, CORO2A, COX4I1, CPLANE1, CRABP2, CRY2, CRYBG1, CRYL1,
CTNNA3, CTNND2, CTSA, DAAM1, DCAF10, DCDC2, DCLK1, DCP2, DDI2, DENND4A, DGKD, DHCR24, DIAPH2, DIP2B, DNAJB12, DOCK1, DOCK8, DPYD, DRAM1, DTNA, EIF2AK1, EIF2AK2, EIF4EBP1, EIF4G3, ELAVL1,
ELF3, ELOVL7, ENPP1, EP300, EP400, EPB41L2, EPB41L5, EPG5, ERBB2, ERC1, ERC2, ERCC3, ERMP1, ESR1, ESYT2, ETFA, EXT1, EYA2, FAF2, FAM120A, FAM174B, FAM234A, FAM91A1, FANCC, FBXO22,
FBXW11, FBXW4, FGF12, FGF13, FHIT, FLNB, FN1, FNBP1, FOXA1, FOXO1, FOXO3, FOXP1, FRYL, GAB2, GALNT15, GAN, GAPVD1, GCLC, GIGYF2, GINM1, GIPC1, GLE1, GLRA3, GLUL, GNA14,
GOLGB1, GPATCH2L, GPC6, GPRC5A, GRAMD1A, GREB1L, GSE1, GSR, GUSB, HABP4, HACD2, HACL2, HDAC1, HELZ, HERC4, HEXA, HILPDA, HIPK3, HIVEP3, HNRNPU, HRNR, IDH2, IFI6, IFT43, IGFBP5,
INPP4B, ITPR2, IVD, IWS1, KANSL1L, KAT6B, KAZN, KCNK6, KDM2B, KHSRP, KIAA0319L, KIF21A, KLHDC10, KLHL8, KRT8, KRT81, LANCL1, LARP4B, LASP1, LCOR, LDLRAD4, LIN54, LRP1B, LRP5, LY6E,
M6PR, MACROD2, MAML3, MAN1B1, MAP3K9, MCCC2, MECOM, MED27, MGST1, MIA2, MIDEAS, MINDY3, MLPH, MLXIP, MMP12, MRE11, MRPL37, MTA3, MTCH2, MTUS1, MXD4, MYADM, MYL12B, MYO1B, MYO5A,
MYO6, MYO9A, N4BP2L2, N4BP3, NAA25, NAA35, NAV1, NBEA, NCAM2, NCOA3, NDUFAF6, NDUFB9, NEBL, NECAB1, NEDD4L, NEDD9, NEMF, NFIB, NFYC, NHS, NIBAN2, NINL, NIPAL2, NMD3, NME3,
NPDC1, NPNT, NQO1, NR2F2, NRBP1, NSMCE2, NT5C2, NUDT19, NUP85, OCLN, OTUD5, OTUD7B, OVOL2, OXA1L, PACS1, PALS1, PAN3, PARD3B, PARN, PAWR, PBLD, PBX1, PCCA, PCLO, PCM1,
PCSK6, PCYOX1, PEDS1, PFKFB3, PHACTR2, PHF21A, PI4KA, PLCB1, PLEKHF2, PNRC1, POLR1B, PPARG, PPFIA1, PPM1G, PPP1R12B, PPP3CA, PRDX2, PREX1, PRKCD, PRKCI, PRKD1, PRKG1, PRMT1, PROSER2, PRRT3,
PSD3, PSMD6, PTBP2, PTK2, PTP4A2, PTPN12, PTPN13, PTPRG, PTPRJ, PTPRK, PXDN, R3HDM2, RAB22A, RAB3GAP2, RABGAP1, RACK1, RAPGEF1, RAPH1, RARG, RASEF, RB1CC1, RBPJ, RBPMS, RDX, REEP5,
RET, REV3L, RFX3, RHOA, RHOC, RHPN2, RIOK3, RMND5B, RNF103-CHMP3, RNF13, RNF223, RNF24, RNGTT, ROBO1, ROCK2, RPL27A, RPRD2, RTN4RL1, RUFY2, RUSC2, SACK1B, SAE1, SASH1, SCAF11, SCD,
SCLT1, SDC4, SDCCAG8, SEC63, SEMA4B, SEMA5A, SENP7, SEPHS2, SEPTIN7, SEPTIN9, SF3B2, SFTPA2, SHISA9, SIL1, SIPA1L3, SLC12A2, SLC16A6, SLC35E3, SLC37A1, SLC38A1, SLC41A2, SMAD3, SMIM14, SNED1, SNF8,
SNX14, SOS1, SOS2, SPG21, SREBF1, SRSF4, SS18, SSBP2, ST3GAL1, ST7L, ST8SIA4, STAM2, STAT1, STK38, STT3B, STX17, STXBP4, STYXL1, SYMPK, SYNGR2, SYNJ2BP, SYTL2, TAC4, TAOK3, TBC1D9,
TBL1X, TGFB2, THRAP3, TIAM1, TLE5, TMBIM6, TMEM106C, TMEM132A, TMEM135, TMEM150C, TMEM178B, TMEM248, TMTC2, TNRC6A, TNS3, TOB1, TPCN1, TRAFD1, TRAPPC8, TRIM24, TRIP12, TRPC4AP, TRPM4, TRPS1, TTC21B,
TTC3, TTC6, UACA, UBA3, UBE2E1, UBE2E2, UBE2G1, UBE2H, UBE2I, UBE3D, UBR5, UGDH, UIMC1, ULK2, USP14, USP48, USP8, UTRN, VAPA, VGLL4, VMP1, VPS37C, WAPL, WASF3, WDR70,
WIPI1, WWC1, WWOX, WWP1, WWTR1, XBP1, XIAP, XKR6, YPEL2, ZBTB20, ZDHHC7, ZFC3H1, ZFHX3, ZFP36L2, ZHX3, ZMYND8, ZNF217, ZNF260, ZNF609, ZNF704, ZNF710, ZNF804B, ZNF91, ZWILCH

Down-regulated or lower (498):
SPTSSB, MAPK1IP1L, DNASE1, CEP350, PSMD2, IDI1, RAB6A, AKAP13, MAP7, SENP5, TRAPPC10, JUP, TANC2, TFF3, TYW1B, LMNB1, RAP1A, NOS1AP, IARS2, SATB2, THSD4, XRCC5, SVIL, GSK3B, ANLN,
ZNF12, LIN52, NRIP1, ACLY, NT5C3A, CCND1, CALCR, GAPDH, CEP128, MGME1, HSPH1, PSMD7, GNPNAT1, PKP4, TOP1, DHX9, RPL12, METTL16, SARS2, MIS18BP1, ASXL2, MSI2, RPS23, PLXDC2, LDLRAD3,
CELSR2, SPPL2A, DSTN, SLC39A6, CSNK1A1, EPS8, SMYD3, HS3ST3A1, SBF2, THOC7, TEAD1, PFDN4, SFPQ, COG5, CCDC47, SLC25A24, ACTN1, DDB2, RCOR1, NRG3, TPX2, NAALADL2, EVPL, MRPS25, RASSF8,
PPP2R5C, FAM222B, PSMD12, MTR, NUP107, AREL1, WDFY3, WDR20, RSRC1, FANCI, COX6C, JARID2, PAPSS2, HIP1, BAIAP2L1, TEX14, TPT1, OSBPL10, HSPD1, HSPB1, NUP210, ATRNL1, SLC7A1, SIVA1, ELP2,
POLR2A, ATP5F1E, NUCKS1, STC1, RFWD3, ZC3HAV1, TPM4, CALM2, DGKH, DNAJC6, RAD9A, MUC16, RPL36, REXO2, KPNB1, PSMD1, EPHA4, RBBP6, PPM1B, CEP192, RPS3, UBTF, ZDHHC20, ACTG1, CBX5,
PPP4R3A, PRLR, PRR11, EDEM3, ZSWIM6, NRF1, GATAD2A, KDM6A, CAMSAP1, TMEM164, EXOC5, MGA, RC3H1, HDAC8, GFRA1, DYNC1H1, LLGL2, UBE2R2, RALY, MED13L, UBL3, NF1, ATP6V0D1, RNF150, FZR1,
H3-3B, KRT19, GNA12, COG8, EIF1, PPP2R5A, DDAH1, DDX56, TUG1, VPS72, HSP90AA1, HACD3, PITPNA, CYRIB, TBL1XR1, YWHAQ, CDT1, IARS1, ZSWIM5, CAMKMT, AGR2, FAM20B, EEA1, SYTL4, SULF2,
MALRD1, TAF4, UBE2D3, ARID1B, JAK2, LTBP3, MPP2, RHBDD2, SELENOF, PPP1R13B, BAZ2B, LRIG1, PEX14, USP32, HECW2, PMEPA1, TOM1L1, SMC4, SS18L1, USP9X, THBS1, NCOA2, MBD5, TUBB4B, LMNA,
LMBR1, DPM1, PARD6B, MRPL13, CDR2, PFKL, PDE7A, AKAP9, SGCG, LRPPRC, CXXC5, PTPRA, ANKRD17, ACBD6, FOXK2, HIF1A, BTAF1, ZFP64, DDX17, STRN3, ARID4B, ACOX1, DOCK6, RPS29, TENM3,
PRAG1, ZDHHC9, AREG, CENPF, DIAPH3, MIB1, MEIS1, HMCN1, MCM3, MAP4K5, TPM3, EEF2, SNX6, STX6, CDV3, MED13, DSCAM, PRC1, CYB561, SIPA1L1, TUBA1B, KDM5B, UBAP1, LRRFIP1, OXR1,
ARL6IP1, ABTB2, PTGES3, EXOC6B, CHD4, BCL2, GLYR1, EVL, SLC7A2, RPL35, SLC25A2, IRS1, NOP56, NCAPG2, ST3GAL3, FHIP1A, MCU, ANKRD28, ADAM17, MARCHF6, ACER3, AP3B1, MYO19, STRBP, CABIN1,
CMIP, GATAD2B, KPNA4, JAK1, SKA2, CFDP1, LAMP2, PRKCA, UBR2, RALGAPA1, RTN3, SRGAP2, LURAP1L, GRHL2, SCRN1, TASOR2, LIN9, KDM2A, CHLSN, EMP2, SLC24A3, YTHDF3, RUNX1, ATP6V1A, ZXDC,
MYOF, PTPRF, EAPP, HSF1, REST, BMPR2, ZNF718, SLTM, CDC14A, JPT1, PITPNC1, CTSD, RPL31, FBXO11, MMADHC, RPS18, TLK1, GPHN, PPP2R2D, RPL23A, DCAF7, SRPK1, MKI67, RPL15, RBM33,
ARHGAP26, UNK, PAPOLA, SPTAN1, BRIP1, GNAQ, PKIB, USP34, CEMIP2, LPP, TPD52, GNGT1, NUMB, HMGN1, SPOP, SLCO3A1, ZNF33B, PRRC2C, HNRNPD, RHOD, DFFA, HELLS, ZNF644, TASP1, MAP3K20,
WDR73, TP53, VAV2, REV1, PBX3, EML4, ITPK1, TPM1, DDX10, SYNE2, VKORC1, TMCC1, UBC, PATJ, LRBA, PREPL, PLEKHA5, GLG1, SF3B3, SUPT6H, DSPP, CACNG4, PSMA7, TOPBP1, SEMA3C,
LONRF2, NUDC, TFF1, GSPT1, CAPZB, MACF1, MAP4K3, HAGH, TRAPPC9, ZNF652, SPAG9, PRSS23, RAB28, BDP1, POTEF, TUBB, CNIH1, IQGAP1, NRCAM, CBX3, SPTLC2, CHST15, AOPEP, YWHAE, PRKDC,
PSPC1, YWHAZ, UBE2D2, GPATCH8, PLXNA4, RAB10, GREB1, TMED10, PPP6R2, STARD13, FNDC3B, PIK3CB, SPIDR, SIPA1L2, NCOR1, RAB31, MAST4, CYFIP1, RPS5, LDLR, BAZ2A, RRAS2, KMT2E, ATAD2, ADCY1,
BZW2, ATP2A2, HMBOX1, PGR, PHC3, ZMYND11, STC2, IGSF1, ASPM, JMJD1C, EIF3A, CUX1, AGO2, GALNT6, SPTBN1, BCAS1, GNAS, SETDB1, IQCB1, FANCM, AKAP10, ZNF638, NUP153, DDX6, TJP1,
YWHAB, EIF4G1, CBL, NALF1, CHD7, CSE1L, LRPAP1, BAZ1A, SOX4, MAP2K1, ZNF148, CADM1, ADNP, UBXN7, BTRC, IGF1R, PRKCE, AK1, CKAP5, NCKAP5, AP1G1, TTC17, ERRFI1, CLU, PCNT,
MBNL1, DIDO1, RPS6, ZCCHC7, FRMD5, HP1BP3, PKM, RABL6, TRIM33, LRRFIP2, TET2, VCL, MSL2, PPM1D, TRIM56, ENTREP1, CENPP, RPL13A, TNPO1, FBXO34, PTPN1, KIF2A, NBEAL1

Set: MCF7 FULVESTRANT 10NM 24H
